Oleic acid_HepG2/C3A
Homo sapiens, Harmonizome dataset Tahoe Therapeutics Tahoe 100M Perturbation Atlas

Oleic acid perturbation in HepG2/C3A cell line (Tahoe Therapeutics)

Set type: drug perturbation
Association: gene-drug perturbation associations by differential expression of gene following drug perturbation
Measurement: gene expression by RNA-seq

Increased expression (100):
- FN1 (fibronectin 1)
- AKAP12 (A-kinase anchoring protein 12)
- IGF2 (insulin like growth factor 2)
- ERRFI1 (ERBB receptor feedback inhibitor 1)
- DSPP (dentin sialophosphoprotein)
- SPTBN1 (spectrin beta, non-erythrocytic 1)
- ITGA2 (integrin subunit alpha 2)
- PLOD2 (procollagen-lysine,2-oxoglutarate 5-dioxygenase 2)
- SVIL (supervillin)
- SAMD4A (sterile alpha motif domain containing 4A)
- PLCB1 (phospholipase C beta 1)
- DCBLD2 (discoidin, CUB and LCCL domain containing 2)
- HIVEP2 (HIVEP zinc finger 2)
- EEF2 (eukaryotic translation elongation factor 2)
- FAM107B (family with sequence similarity 107 member B)
- ENO1 (enolase 1)
- EXT1 (exostosin glycosyltransferase 1)
- ASPH (aspartate beta-hydroxylase)
- LOC112694756 (uncharaterized LOC112694756)
- EHBP1 (EH domain binding protein 1)
- ATXN1 (ataxin 1)
- GBE1 (1,4-alpha-glucan branching enzyme 1)
- DST (dystonin)
- FRMD5 (FERM domain containing 5)
- PDLIM5 (PDZ and LIM domain 5)
- ITGB1 (integrin subunit beta 1)
- MACF1 (microtubule actin crosslinking factor 1)
- ERO1A (endoplasmic reticulum oxidoreductase 1 alpha)
- TBC1D8 (TBC1 domain family member 8)
- HSP90AB1 (heat shock protein 90 alpha family class B member 1)
- CRIM1 (cysteine rich transmembrane BMP regulator 1)
- PEG3 (paternally expressed 3)
- TRIO (trio Rho guanine nucleotide exchange factor)
- AGAP1 (ArfGAP with GTPase domain, ankyrin repeat and PH domain 1)
- MBNL2 (muscleblind like splicing regulator 2)
- H1-0 (H1.0 linker histone)
- FAT1 (FAT atypical cadherin 1)
- FNDC3B (fibronectin type III domain containing 3B)
- RALGAPA2 (Ral GTPase activating protein catalytic subunit alpha 2)
- ARIH1 (ariadne RBR E3 ubiquitin protein ligase 1)
- GPC6 (glypican 6)
- P4HA1 (prolyl 4-hydroxylase subunit alpha 1)
- AFF1 (ALF transcription elongation factor 1)
- IGF2BP2 (insulin like growth factor 2 mRNA binding protein 2)
- EPAS1 (endothelial PAS domain protein 1)
- RERE (arginine-glutamic acid dipeptide repeats)
- MYH9 (myosin heavy chain 9)
- DSCAM (DS cell adhesion molecule)
- NEDD9 (neural precursor cell expressed, developmentally down-regulated 9)
- SDC4 (syndecan 4)
- LPP (LIM domain containing preferred translocation partner in lipoma)
- CTNNA1 (catenin alpha 1)
- PAWR (pro-apoptotic WT1 regulator)
- RUNX1 (RUNX family transcription factor 1)
- KYNU (kynureninase)
- TXNRD1 (thioredoxin reductase 1)
- PITPNC1 (phosphatidylinositol transfer protein cytoplasmic 1)
- ELL2 (elongation factor for RNA polymerase II 2)
- CEMIP2 (cell migration inducing hyaluronidase 2)
- PHF3 (PHD finger protein 3)
- FOXP1 (forkhead box P1)
- PLEC (plectin)
- MBNL1 (muscleblind like splicing regulator 1)
- C3 (complement C3)
- HSP90B1 (heat shock protein 90 beta family member 1)
- GRB10 (growth factor receptor bound protein 10)
- RAI14 (retinoic acid induced 14)
- NFE2L2 (NFE2 like bZIP transcription factor 2)
- NDRG1 (N-myc downstream regulated 1)
- VCL (vinculin)
- DTNA (dystrobrevin alpha)
- EEF1A1 (eukaryotic translation elongation factor 1 alpha 1)
- DSTN (destrin, actin depolymerizing factor)
- MAN1A1 (mannosidase alpha class 1A member 1)
- KIAA1217 (KIAA1217)
- SPATS2L (spermatogenesis associated serine rich 2 like)
- HSPD1 (heat shock protein family D (Hsp60) member 1)
- TBC1D22A (TBC1 domain family member 22A)
- ABTB2 (ankyrin repeat and BTB domain containing 2)
- PLIN2 (perilipin 2)
- GOLGA4 (golgin A4)
- MYO1E (myosin IE)
- ANO6 (anoctamin 6)
- NEDD4L (NEDD4 like E3 ubiquitin protein ligase)
- CAPZB (capping actin protein of muscle Z-line subunit beta)
- UACA (uveal autoantigen with coiled-coil domains and ankyrin repeats)
- FMNL2 (formin like 2)
- GCLC (glutamate-cysteine ligase catalytic subunit)
- SFTPA2 (surfactant protein A2)
- STK17A (serine/threonine kinase 17a)
- HSPA5 (heat shock protein family A (Hsp70) member 5)
- UBC (ubiquitin C)
- ESYT2 (extended synaptotagmin 2)
- MALRD1 (MAM and LDL receptor class A domain containing 1)
- KIF21A (kinesin family member 21A)
- ACSL5 (acyl-CoA synthetase long chain family member 5)
- KDM3A (lysine demethylase 3A)
- CRY1 (cryptochrome circadian regulator 1)
- APLP2 (amyloid beta precursor like protein 2)
- DOCK4 (dedicator of cytokinesis 4)

Decreased expression (100):
MT2A, APOA2, RPS12, RPL37A, TPT1, RPS29, RPS6, TMSB10, RPLP2, RPL35A, EML4, HSP90AA1, CAMK2N1, RPL36, RPL38, APOB, HNRNPH1, RPS3, RPS23, RPS19, RPS25, RPL31, DHRS2, IFI6, SLC6A14,
RPL9, RPL28, PTMA, RPS15, RPL36A, RPS17, RPS27A, A2M, RPL7A, IER3, PLA2G2A, APOA1, MAP4K4, FTL, ISG15, RPL19, AMBP, TNFSF14, RPS24, ARID3A, RPS8, RPL26, ABCA1, RPL30, APOC1,
VPS54, COL27A1, APOH, IL32, RPS13, RPL23, ERGIC1, RPS21, CCNL1, RPL32, HLA-B, LYZ, CST3, TMEM51, S100A9, RPL37, APOC2, FABP1, CELF1, TFPI, CRLS1, SCN9A, VDAC1, PDLIM7, TIMP1,
LUC7L3, TRIM26, WSB1, RPS10, CFB, TRA2B, ACSS3, ZFP36L1, PEG10, SCN1A, TMBIM1, LCN2, TOP2A, OSMR, CFI, FGL1, SREK1, GPAM, IFITM3, SLC25A5, RPL22, CHCHD2, APOE, PELI1, SOX6
